Organism: Rattus norvegicus
Source: Enrichr library TG GATES 2020
Set type: genes differentially expressed in rat or human cells and tissues after a compound
Resource: https://toxico.nibiohn.go.jp/english/

Genes (522):
2610008E11Rikl, Abca8, Abcb1a, Abcb9, Abcc3, Abcd2, Abhd2, Acaca, Acot4, Acot9, Actg1, Adamts9, Adgre5, Afp, Aig1, Akip1, Alas1, Aldh18a1, Aldh1a1, Aldh1b1, Aldh5a1, ALDR5, Alkbh2, Alyref, Anapc2,
Ankh, Anxa1, Anxa2, Ap1s1, Apbb3, Por, Arhgap11a, Arl6, Arl6ip1, Armcx1, Arrdc4, Aspm, Atl2, Atosa, Atp2b2, Aurka, Aurkb, Baz1a, Bcap29, Bcar3, Bcl2l11, Bdh1, Bex3, Bkgd, Blvra,
Bmf, Bub1, C18h18orf54, C2cd5, Ca14, Ca3, Cadm1, Cadps2, Capn2, Caprin2, Casp12, Casp4, Casp7, Casp8, Cav2, Cby1, Ccdc117, Ccdc66, Ccdc80, Ccna2, Ccnb1, Ccnb2, Ccnd1, Ccnf, Ccng2,
Cd247, Cd5l, Cdc20, Cdca2, Cdca3, Cdca5l1, Cdca8, Cdh2, Cdkn2c, Cdkn3, Cenpf, Cenpk, Cenpl, Cenpn, Cenpq, Cenpw, Cep41, Cers6, Cfdp1, Cgn, Chd1l, Chdh, Chpt1, Cibar1, Cks2,
Clic1, Cmss1, Cmtm6, Cndp1, Cnot6, Cnot6l, Cog5, Col13a1, Col14a1, Col1a1, Col1a2, Col4a1, Col5a2, Cpap, Crebzf, Csrp1, Cth, Cxhxorf38, Cyfip2, Cyp1a1, Cyp26b1, Cyp2j4, Cyp2t1, Cyp3a23-3a1, Cyp3a9,
Cyp4f4, Cyp4f6, Cyp51, Cyp7a1, Cyyr1, Daam1, Dab2, Dcn, Dctpp1, Ddhd1, Ddhd2, Ddx39a, Ddx39b, Decr1, Depdc1, Dhrs13, Dhrs7b, Dhx40, Dixdc1, Dlgap5, Dmap1, Dnajb9, Dnajc9, Dpysl2, Dtymk,
Dut, Eci1, Ect2, Efna5, Eif5b, Elovl5, Emp1, Epb41l5, Eppk1, Erp29, Erp44, Esco2, Esm1, Espl1, Etfrf1, Ezh2, Fabp5, Fads2, Fam3c, Fastkd5, Fbn1, Fbxo27, Fgr, Fitm2, Flna,
Fmo2, Foxh1, Foxp1, Fxr1, Gadd45a, Gadd45b, Gask1b, Gbe1, Gbp7, Gca, Gcn1, Gde1, Ggact, Glod4, Glt8d1, Glyatl2, GM13377, GM14744, GM4961, GM9833, Gnl3, Golm1, Gpcpd1, Gpd1l, Gpr108,
Gpr146, Gstp3, Gtf2f1, Gyg1, Gypc, H1f0, H1f10, H2ax, H2az1, Hamp, Hat1, Haus4, Hes6, Hltf, Hmgcr, Hmgn2, Hmgn3, Hmmr, Hnrnpa1, Hnrnpa2b1, Hnrnpa3, Hnrnpd, Hnrnpdl, Hnrnpll, Hnrnpm,
Hpf1, Hsd17b7, Hyal3, Hyls1, Id4, Idi1, Ifgga2l1, Iftap, Igfals, Il1r1, Iqgap3, Irf6, Irs3, Itgb3bp, Jchain, Jpt1, Kank2, Kdelr3, Kif18b, Kif20a, Kif20b, Kif22, Kif23, Kifc1, KIS2,
Klf2, Klhl21, Knstrn, Krt18, Lclat1, Lcmt1, Cdk1, Ldhd, Lgals1, Lgsn, Lima1, LOC102546992, LOC102554026, LOC501038, Lox, Loxl2, Lrat, Lrrc40, Lrrc8d, Luc7l1, Lurap1l, Lysmd4, Mad2l1bp, Maged2, Map4k4,
Mapk9, Marcks, Mbp, Mcm5, Mcm6, Meis1, Melk, Meox2, Mettl5, Mgmt, Mki67, Mnat1, Msmo1, Mybl1, Myh10, Myl9, Ncapd2, Ncaph, Ndc1, Nde1, Nectin2, Net1, Nipal2, Nqo1, Nr0b2,
Nrbp2, Nrep, Nt5c3b, Nucb2, Nuf2, Nup210, Nusap1, Ocrl, Onecut1, Orm1, Pabpc1l2a, Palmd, Pamr1, Panx1, Papss1, Paqr9, Parpbp, Pclaf, Pdcd4, Pdcl1-ps1, Pdgfrb, Pdlim1, Pdp2, Pdzd11, Pea15,
Pex11a, Pex19, Phtf1, Pkib, Pklr, Pkn1, Pla2g12a, Pla2g4a, Plce1, Pld4, Plgrkt, Plk1, Pls1, Pnisr, Pnrc2, Pole, Rpa2, Popdc2, Ppcs, Ppfibp2, Ppih, Ppp1r14a, Ppp2r3c, Pprc1, Prc1,
Prcp, Prim1, Prkcb, Prps2, PRSS43, Psip1, Psmb10, Psmb8, Psmb9, Pspc1, Ptdss2, Ptgr1, Ptgr3, Ptprf, Pttg1, Pvr, Pycr2, Pygl, R3hdm2, Rab10, Rab32, Racgap1, Rad51b, Rapgef4, Rapgef5,
Rarb, Rbfa, Rbl1, Rbmxl1, Reep5, Rell1, Resp18, Rfc4, Rgs4, Rin2, Rnaseh2a, Rnf125, Rnf152, Rnf26, Rpa1, Rprm, Rps27l, Rrm1, Ruvbl1, S100a10, Sack1d, Sapcd2, Sass6, Saxo6, Scd,
Scnn1a, Sdc1, Serpina6, Serpina7, Serpinh1, Sesn1, Sgk3, Sgo1, Sh3gl3, Shcbp1, Siglecf, Sik2, Sirt5, Ska1, Slc13a2, Slc13a4, Slc17a4, Slc20a2, Slc22a8, Slc26a1, Slc28a2, Slc38a3, Slc38a9, Slc43a2, Slc6a6,
Slc6a9, Smarca4, Smc4, Smim15, Smpd4, Smtn, Snrpa1, Snx21, Sox4, Spag5, Spata13, Spc24, Spc25, Spon2, Sqle, Sri, Srsf1, St13, St6galnac4, Stac3, Stbd1, Steap3, Sub1, Sulf2, Sult2a6,
Tacc3, Tagln, Tagln2, Tap2, Tars2, Tatdn3, Tbc1d23, Tbc1d31, Tceal9, Tcf19, Tdp1, Tent2, Tent4a, Tex2, Tfec, Tfpi, Thrsp, Timeless, Tk1, Tm9sf3, Tmem144, Tmem14c, Tmem214, Tmem263, Tmem86a,
Tmem9, Tmpo, Tnfaip8, Tnfrsf9, Tnfsf13, Tom1l2, Top2a, Traf6, Trib3, Trim5, Trim59, Tsc22d1, Tsku, Tstd1, Tstd3, Ttc8, Ttk, Tubb5, Tubb6, Tubgcp2, Tusc3, Tyms, Ube2c, Ube2t, Ugt2a1,
Ugt2b1, Uhrf1, Usp2, Vangl1, Vav2, Veph1, Vim, Vnn1, Vrk1, Vsig10, Whamm, Xiap, Xpo1, Yipf1, Zfand2a, Zfp266, Zfp770, Zfp955a, Zfp958l1, ZNF182, Znhit1, Zwilch

Gene list: 24hr adapin
